Gene list: Insig1 KO mouse GSE31797 sample 1510
Species: Mus musculus
Database: Enrichr library Gene Perturbations from GEO
Study: GSE31797
Set type: genes differentially expressed after knockdown, knockout, mutation or overexpression of the named gene
Resource: http://www.ncbi.nlm.nih.gov/geo/

Up-regulated or higher (313):
Msmo1, Mt2, Irf1, Jchain, Ldha, Ly6e, Pgd, Acaca, Ddt, Myd88, Mvd, Snx17, Akr1b1, Rpl23a, Mt1, Sat1, Mpeg1, Lrg1, Rbm3, Icam1, Cyb5b, Pisd-ps1, Pmvk, Rps5, Chsy1,
Txnip, Ptprc, Lgals9, Ifi27l2a, Tgm2, Zbtb35, Acss2, Clec4e, Rpl7, Etv5, Clk1, Rpl19, Cxcr4, P4hb, Hnrnpdl, Fth1, Rpl12, H2-D1, Gm8203, Sgpp2, Dnajb9, Ly6a, Ccnd1, Hexa, Plek,
Rpl11, Phlda1, Acot7, Ptgs1, Junb, Rps11, Elovl1, Fdft1, Psap, Dennd2b, Clec7a, Sqstm1, Plin2, Rps2, Itgb2, Fabp5, Eif3f, Bpifa1, Atp5pb, Shisa5, Tceal9, Itih4, Rplp0, Azin1, Pfkfb4,
Hspa1a, Eci1, 3930401B19Rik, AU015263, Hspa1b, Gapdh, Igkv8-30, Ctsh, Chil3, Cxcl5, AW112010, Ccnl1, Tmem176b, Dnajb1, Cyba, Gdi2, Ccl3, Itga7, Psmb7, Arg2, Noxo1, Gm8225, Acat2, Lbp, Gm7334,
Psme2, Stard4, C2cd4b, Mrc1, Cd52, Lpl, Cd44, Litaf, Cd83, Herpud1, Esam, Apoc1, Atp6v0d2, Acsl5, Sgms1, Pcna, Ctss, Chi3l1, Idi1, Cyp51, Spg21, Gem, Atp6v0c, Osgin1, AI790276,
Steap4, Cst3, Ifi27, Slfn2, P2ry10, Tprg1l, Crip1, S100a8, Cbx4, Tm7sf2, Nfkbiz, Slpi, Rps18-ps6, Lrrk2, Fdps, Elovl5, Tmem14c, Rpl22, Qdpr, Rpl28, Tlr2, Spp1, Tecr, Tyrobp, Akr1b8,
Ear2, Ear12, Prnp, Rpl7a, H2az1, Nfkbia, Tnip1, Chchd2, Lpin1, Dnaja1, Muc1, Mid1ip1, LOC630855, Ifrd1, Mfsd2a, Atf3, Lss, Gpam, Itgax, Sod2, Bcap29, Ctsc, Alas1, GM3601, Sqle,
Serpinb9, Cd14, Zfp36, Plbd1, Cybb, Jun, Birc3, Apoe, Lpcat3, Egr1, Rpl22l1, Pnrc1, Prr15l, Calr, Lcp1, LOC100504949, H2-Q7, Rhob, Lilrb4a, Serpinb6b, Dbi, Lgals1, Mknk2, B2m, Grn,
Gm16374, Srgn, Spry1, Arhgdib, H2-Aa, Col4a1, Ager, Vnn1, Il33, Acat3, 1200015M12Rik, Atp6v0d1, Pdzk1ip1, Acsl4, Aacs, Wfdc21, Hspa5, Cd74, Eef2, Atp1b3, Rplp1, Snx7, Psme1, Scd2, Cyp4v3,
Fosb, Ccr7, Ier2, Sftpd, Cxcl2, Ccl6, Atp11a, H2-K1, Il2rg, F2r, Oat, Me1, Scd1, Ifitm3, Bpifb1, Tkt, Fads1, Cytip, Dennd5a, Gm8801, Bhlhe40, E430024C06RIK, Gja1, Gm12191, Creg1,
Dhcr7, Lcn2, Hmgn2-ps1, Sdc4, H2ac23, LOC100044627, Nfkb1, Srsf5, Rnf125, Rdh11, Dmkn, Cish, Abca1, Gm6402, Ca4, Ctps1, Slc39a8, Trp53inp2, Pigr, Tnfaip3, Selenbp1, Errfi1, Rpl6, Skil, Ctsd,
Acly, A130040M12Rik, Ctsz, Il6, Chil4, Fasn, Pnp, Srebf1, Cxcl1, Cxcl3, Rpl24, Laptm5, Rilpl2, Alox5ap, Vim, Slc26a4, Hmgcs1, Igh-VJ558, Clec4n, Il1b, Psmd14, Cth, Nr4a1, Ccl9, Mylip,
Tgoln2, Cd53, C3, Arpc3, Retnla, Marco, Scpep1, Stk17b, Ccl5, Nsdhl, Pcyt2, Abcd3, Tgoln1

Down-regulated or lower (287):
Rps27a, Pon1, Dusp14, Ndufa1, Fam47e, Fhl1, Tent5c, 9930031P18Rik, Krtap17-1, Fech, Krt7, Pdk4, Prdx5, Rps28, Gsto1, Fgfbp1, Ptges3, Dcxr, Capn2, Cyb5a, Gstp1, Foxa1, Cd200, Rpl31-ps17, Prkci,
Spint1, Fos, Alcam, Clic6, Hspa8, Myl7, Scgb3a2, Rpl38, Scgb3a1, Rps29, Cox6a1, Rabl2, Fdx1, Bpgm, Niban2, Vmp1, Morf4l1-ps1, Por, Gipc2, Csrp1, Ier3, Gsta4, Sap18, Fkbp1a, Cfap141,
Mab21l4, Zbtb42, Tuba1b, Myl6, Fhl2, Cbr2, Spmip6, Gstm1, Rheb, Clu, Aox3, Ephx1, Cldn7, Prss8, Pcbp1, Bex1, Cat, Lrrc23, Oaz1, Plaur, Gm3373, Cdhr4, Hc, Cfap126, Rps27rt,
Pgk1, Cox6c, Gm13363, LOC100503721, Ldhb, Slc34a2, Tdp2, Rpl35, Ywhae, Smim15, Bex4, LOC100048552, Sgk1, Rpl26, H2bc18, Calm2, Cd36, Actb, Atp5mc3, Zfp36l1, Fam107b, Slc25a37, Dynll1, Rpl34, Paip2,
Tpt1, Dnah6, Ptgr1, Pttg1ip, Areg, Pls3, Scgb1a1, Rpl14, Pgrmc1, Ilk, Rpl35a, Timm23, H2bc4, Mgst1, Gm10268, Laptm4b, Anxa2, Alas2, Nudc, Cdh1, Tppp3, Abca3, Mapk15, Rpl36al, Tmem107,
Noct, Nupr1, Aldh1a1, Tpm4, Gas6, Chia1, Ero1a, Jund, Eppk1, Thbs1, Tuba1a, Rpl9, Gm19579, Krt8, Lgals3, Dynlt1a, Neat1, Tmsb4x, Sftpc, Larp4b, Tsc22d1, Nme5, Hexim1, Prom1, Tm4sf1,
Krt18, Hbb-b2, Drc12, Plekhb1, Arl3, Naf1, Ndufc2, Ubb-ps, Fbp2, Ezr, Cfap206, Csrp2, Dsp, Nckap5, Krt80, Ybx3, Retreg1, Ang, Rpl31-ps12, Elapor1, 2610002J23Rik, Tjp1, F3, S100a16, Cox4i1,
Sfn, Cdr2, Actn4, Cyp2b10, Ndufa13, Rtn4, Hbegf, Ndufa2, Rps21, Cxcl15, Plagl1, Map2k3, Rsph10b, Glipr1, Sox2, Fosl1, Hacd1, Xist, Il18r1, Ces1d, Nrn1, Gm5526, Arhgdig, Ube2e1, Tuft1,
Dusp1, Itm2b, Slc38a2, Cyp2s1, Chchd10, Stmnd1, 2700079J08Rik, Efemp1, Kcnk2, Ak7, Anapc13, Tmem212, Anxa1, Rsph3b, Gm3150, Sem1, Cfap144, Rps13, Eef1a1, Gadd45b, Wfdc2, S100a6, Ets2, Dynlrb2, Cldn4,
Ppp2r1a, Aldh1a7, Txnrd1, Gstm2, Ubc, Rps3a1, Elof1, Sowahc, Emp1, Hba-a2, Cmtm8, Dstn, Ift54, Ffar4, Myl12a, Irx3, Pltp, Actg1, B230214O09Rik, Spint2, Erdr1x, Myo5c, Ywhaz, Tjp2, Sco2,
Sgms2, Bex2, Calml4, Cavin2, Cyp2f2, Mlf1, Sftpb, Rpl17-ps9, Cd24a, Tnfrsf12a, H3f3b, Mal2, Uqcrh, Rps14, Snca, Vasn, Ppp1r14c, Pebp1, Igf2bp2, Rps12, Krt23, Lyz1, Appl2, Tmem50b, Krt19,
Gm6788, Kxd1, Crip2, Rpl10, Lyz2, Ctnna1, Rexo2, Gsn, Cyp4b1, Klf4, Lmo7, Fat1
